SA-90544
Homo sapiens, Enrichr library LINCS L1000 Chem Pert Consensus Sigs

Set type: genes differentially expressed after treatment with a drug or compound
Resource: https://maayanlab.cloud/sigcom-lincs/#/Download

Up-regulated or higher (245):
CD36, CADM1, TPBG, CSNK1G3, GJA1, IDO1, HBD, POLA2, GPC1, PAX5, TFF1, TRIM14, SLIT3, SOCS2, VDR, CIAO3, SFTPD, CASP2, PIGR, TPGS2, PSMC3, EIF5B, HBB, INA, RNF24,
RBM25, PDPK1, SFRP4, FKBP5, ITGBL1, TPSB2, DNAJA3, KLF5, CIDEA, GPNMB, NFIC, CCL21, CA2, CRISP3, TSLIG3A, PCDH9, PXMP2, OSMR, MARCKS, CCL8, CSF2RB, PRKAR2B, C2CD2, DTX4, IGFBP5,
TGFBR2, UBQLN2, THY1, ACKR1, ADH1B, FAP, DBN1, ACSL5, TACC1, CXCL10, EREG, CD44, RND3, DMBT1, AKR1C2, PDE2A, FABP5, MEIS1, TSPAN4, LY6E, GPD1, ADIPOQ, NR2F6, PHACTR4, COL7A1,
CLIC2, PLXNA2, LOXL2, CXCL9, TCEA2, COL15A1, SEMA3F, MAP7, LSM3, CCL11, DNASE1L3, FABP1, MMP9, ZNF91, HSPA4, RSAD2, CHN1, MECOM, GPRC5A, DCN, CXCL11, DYRK1A, TXN, MAFG, FABP4,
SERPING1, IFI6, JCHAIN, ZBTB16, OSBPL10, AKR1C1, CTSE, STEAP3, EBP, UBE2G2, SRPRB, SLC27A2, KCNN4, CAV1, WFDC1, COL11A1, PTGER4, ALPL, MYO1B, EIF1AY, ITGAE, HSD17B2, SHC1, LMO3, CLIC5,
PLA2G4A, AIM2, RUFY1, CXCL14, ABCC1, SPRED2, CRIP2, S100A8, ALCAM, TNFRSF17, LOX, COMP, CETP, CFH, FADS3, CCL19, ADCY1, PARP2, SWAP70, SPCS3, HSPH1, SLC39A8, ASS1, PRG2, PPP3CA,
ZMYND8, RAPGEF2, CDCA4, MTHFD1, COL4A2, GUCA2A, POU2AF1, GNG11, DHDDS, MCOLN1, ENPP2, RRS1, TKT, KDM5D, GLT8D2, THOC2, PF4, XK, ABCC4, LGALS4, SVEP1, JADE1, COL10A1, CEACAM6, BASP1,
EFEMP1, TMEM43, ZNF512B, MCUR1, MPHOSPH10, DPEP1, TPSAB1, KRT20, VPREB3, CLC, TATDN2, SEL1L3, KPNA6, SLC26A3, TAP1, YTHDF2, MEN1, MAB21L2, RCAN1, EPAS1, MAOA, DRAM1, PNN, CTDSP2, SFTPC,
MAP3K5, MGLL, PLCB4, PCK1, ICAM1, MMP12, MRC2, STOM, PLS1, SDC1, TWIST1, MYB, EIF5A, SLC6A8, EPHA3, CELSR1, FBLN1, ADGRF5, AK2, CA12, BST2, SERPINE2, PFKFB3, IPO13, ERAP2,
EAF2, AKR1C3, ID3, ADM, P2RX5, EPHB2, IL7R, VCAM1, PPBP, NNMT, PPP1R1A, PTDSS1, ID1, ZNF281, L1CAM, HACD2, FOLR1, PLA2G2A, HLA-DOB, IGF1

Down-regulated or lower (244):
PDLIM5, RASSF4, TSPAN8, CD99, PAGE4, ATF3, LGALS1, ANXA2, GATA6, ARG2, MAGEA1, TM4SF1, AMPH, DOCK4, PMP2, PRUNE2, GABRP, CCK, KCNJ16, KLK6, PLAAT1, TNFAIP6, TNFAIP3, ITGAM, BRINP3,
PTPRE, CD302, SPRR2B, MERTK, COTL1, CASP10, NOTCH2NLA, PHLDA1, IL1RN, PI3, AGT, CSRP1, NDN, ESM1, STK38L, ALB, GCA, S100P, CD14, PXDC1, NEK7, CCL20, NAP1L2, NAP1L3, TMEM176B,
RAB11A, PGBD5, CIB1, BAALC, MAGEA12, AKAP7, IRF6, SERPINB3, CXCL8, GLRX, KLK11, RASGRP1, STON1, PSD3, SRPK2, NFKB2, MPC2, EGR3, SERPINB2, RAMP1, TOP2A, SERPINA1, GALNT6, VDAC1, RNASET2,
ZNF331, OLIG2, IDH2, SH2B3, LILRA2, SMC1A, ACTA1, HOPX, SLC12A7, DSP, ARRB2, NPTN, MYBPC1, SORL1, PROM1, BCAS1, KLK5, WWTR1, TMEM254, SERPINB4, RHOB, SLC7A7, GAS2, FN1, TSPAN12,
GOLPH3, DIRAS3, STK10, MB, SUB1, CD300A, ATP11B, KRT15, FAM169A, ARMCX2, TCTA, RBP1, EFHD2, MXRA7, ZBTB10, APPL2, NEFH, HAS2, CORO1A, APOBEC3B, WLS, HMG20B, ZNF432, CTBS, S100A10,
ABAT, PEG3, TENM1, KRT14, NR1H2, GPRC5B, IL17RB, C5AR1, CAPN2, CHI3L2, CTSH, ARHGAP12, TPPP3, GABARAPL1, TMEM100, GATM, RAB13, DLK1, PLP1, ID4, ENPP4, MARCKSL1, TACSTD2, LRRC17, CLDN4,
MSMB, ARHGDIB, SCG5, CLEC7A, TKTL1, DKK1, CTNND1, PUDP, ARHGAP6, S100A11, SRI, GSTA4, KDM6B, ANXA6, MYL12B, MAGEH1, LCN2, TF, UPP1, CTH, NIP7, TSPAN15, NAMPT, ARMCX1, CAPG,
CREM, SLC19A2, TMEM267, SGMS1, SOAT1, LRRC41, ZNF22, SERPINA3, STEAP1, KLHL41, SERPINB1, GRAMD1C, ECHDC2, NKX3-1, ALDH1A1, BLNK, NDRG4, EFNA1, COG2, RAPGEF4, BCHE, MKNK1, MAGEA6, KLK10, ASCL1,
FXYD6, NDP, SPA17, PLCB1, RGS4, ADO, HNMT, GSDME, GPR37, HPSE, EVI2A, LY6D, DHRS2, IFT81, TCEAL2, PCP4, FABP7, KCTD5, GULP1, ENC1, QPCT, MTMR11, CX3CR1, SC5D, KDM6A,
MPPED2, MAGEA3, SMARCA1, TM6SF1, SNX7, PGF, BBOF1, SPON2, SOX9, SHTN1, COL1A2, KLK8, AQP9, KRAS, HERPUD1, SCRG1, KCND2, PLEKHB1, MYO5C
